Organism: Homo sapiens
Source: Harmonizome dataset CMAP Signatures of Differentially Expressed Genes for Small Molecules
Set type: small molecule perturbation
Association: gene-small molecule associations by differential expression of gene following small molecule perturbation
Measurement: gene expression by microarray

Increased expression (99):
CCL22, IFFO1, ZNF324, GM2A, EFEMP2, CHI3L1, DNAI7, CD80, ARIH2, FSTL3, DOCK5, F12, GPR21, TUBB1, SIPA1, LGALS4, BAHCC1, BMP5, EHD1, MIER2, FPR1, DRD2, SUV39H2, EN2, AP2A2,
ALOX5AP, ARFGEF2, ZZEF1, APBA2, JHY, DTNA, CRP, FGF5, CFHR4, BET1L, E2F4, SYT5, KLF6, CLCN7, SENP7, ZNF419, HBEGF, CCNK, TLR2, MRTFA, MAP2K5, RB1, TP53I11, DMPK, FSCN1,
ACACB, NDST1, MYL4, DOCK9, WDR59, MPZ, BACH1, SGCB, SLC12A4, NPR3, PPP5C, MAP4, SLC6A14, PRRC2B, RAB11FIP3, RPH3AL, SPRY1, CEP41, PDE3B, LEPR, FFAR2, IL11, DOK4, GLYR1, CHRNA6,
STAT2, TRIM15, MCTP1, HTR1E, NAB1, GLCE, LOC79999, PRMT2IP, FLOT1, LTBP4, KCNS1, WIZ, LAT2, KDM4B, THNSL2, PLA2G4C, SLC7A9, MED16, ARK2N, CYP2B7P, JMJD4, ALS2CL, B3GNT4, CHRNA3

Decreased expression (100):
GPR19, RNF126P1, RNF170, PRR4, PRSS16, CEP131, FAM110B, PALS2, ZNF16, NDOR1, BRINP2, ATAD5, CD79B, CENPO, ZNF205, EFNA3, TESC, WFDC2, TGFBI, BST2, PTPRCAP, SMPD2, GNG4, ZNF134, CNNM1,
ZBTB44, ODAD2, IRAK4, IFI35, EGFL7, NAA80, KLF7, INPP5A, HERC3, LAMP3, PTDSS2, CNGB3, FLRT3, IGFBP6, CDK3, LSM14B, RALGPS2, MRPS18C, RIN2, EHMT1, TET3, ASPHD1, ACTR8, SLC9A1, ZNF574,
MYOZ3, PILRB, ACTL8, KLHL36, ELOA2, BMP4, ZFP30, TUBA3C, APLP1, CRY2, GNA14, ATP6V1G2, EMSY, SPACA9, IFI27, DRC9, SLC8B1, ONECUT2, INO80D, DIXDC1, CAMK1, SPATA2L, SLC38A12, SERPINA5, PDE12,
CTSV, IRF9, FCHO1, PRPH, TTLL1, A4GALT, CCDC9, ITGA3, SEMA4A, ALPK1, ZFHX3, FBXO22, HOXC5, IFI6, ZNF250, CRABP1, GJA9, SULT2B1, DRC8, ADAP2, FRK, CORT, DGCR11, CTDSP1, XAB2

Gene set: ganciclovir-5389
